Set: MGS587 Human myocardium ischemic cardiomyopathy v healthy GSE21610
Species: Homo sapiens
Database: Enrichr library SysMyo Muscle Gene Sets
Study: GSE21610
Set type: genes differentially expressed in disease samples or models against controls
Resource: http://sys-myo.rhcloud.com/

Up-regulated or higher (183):
CCND2, SIMC1, EIF1AY, GAB3, AAK1, ZSCAN18, CBLL1, ZC3H4, TOR1AIP1, ASMTL, DUSP26, ACOX1, MLPH, BICRAL, EPS15L1, SLC30A2, PLCE1, BDH1, AP3M2, THAP10, ALDOA, KLHL21, MOAP1, ANK1, SORBS1,
CPT2, USP11, LONRF2, AKAP11, DYNC1LI2, KBTBD6, RRAGD, LTBP2, IRF6, TSPYL1, DHRS3, PPP1R3C, UBE4B, TRMT1L, GAL3ST3, APPL2, PBXIP1, RBM20, TRNP1, STXBP1, EZH1, CERT1, GATA6, PEX1, PPDPF,
RBL2, PSAP, TM7SF2, ZFP3, PCYOX1, C1orf198, RP11-588K22.2, TFCP2, JMY, MAPT, ZNF844, CLASP1, TTTY15, LMOD2, BBS2, SPTAN1, LAMB2, PLIN4, TOGARAM1, ZMAT3, SCN2B, EIF1B, AC096772.6, XPC, SEMA4D,
RNF20, ERBB4, USP9Y, INKA2-AS1, SLC40A1, SH3BP5, ADCY5, TOB1, PABPC4, GATM, CDKN1B, KDM3B, ZBTB4, KDM5D, ALDH6A1, CEP68, MPHOSPH8, NORAD, MYH7, CMBL, EHHADH, KANK1, PIN1, RNF214, KLHDC9,
TBCK, APLP2, HP1BP3, UNC45B, NXPE3, LMO3, FBXO32, CBX7, PABIR2, CCND1, CD302, PXDNL, CD99L2, NOL3, PIK3IP1, NTN4, TMT1A, SMARCA5, EPHX2, EIF3J-DT, FZD7, ROGDI, KLHL24, ALDH5A1, TBC1D8,
PRELP, SLC25A11, MRPS30, SMOC2, WASF3, CUEDC2, FMR1, OSBP, DNAJB6, C10orf71, BSG, YPEL1, MTURN, CLSTN2, MAP4, NFE2L1, SEC31A, SVIL, SYNE2, PIP4P2, ZMYND12, LRRC2, ANK2, ATP6V1H, EDNRA,
LDB3, PTCD2, HRC, VPS52, P4HTM, DNAJA2, PNRC1, TERF1, MDH2, ACO2, RORB, MYOM2, DNAJC11, ZKSCAN1, TANGO2, TCFL5, NIPSNAP1, GLG1, PDPR, ACAD8, DKK3, NEK9, STEAP2, CTSF, AMT,
CEP85, CASP8AP2, MYH10, NCOA2, OGA, ISLR, PPM1A, DCAF16
